# Selinexor _H4

Organism: Homo sapiens
Source: Harmonizome dataset Tahoe Therapeutics Tahoe 100M Perturbation Atlas
Set type: drug perturbation
Association: gene-drug perturbation associations by differential expression of gene following drug perturbation
Measurement: gene expression by RNA-seq

Selinexor perturbation in H4 cell line (Tahoe Therapeutics)

Increased expression (100):
PCLO, IGFBP3, FAM13A, NDRG1, HDAC9, P4HA1, GBE1, ERO1A, XPO1, BACE2, COL6A3, OGA, COL5A1, VEGFA, FNIP1, PLOD2, LOX, FHIP1A, SLC2A3, HILPDA, INPP4B, NAMPT, GOLGA4, ARRDC3, GYS1,
MMP12, HELZ, ZNF160, ZBTB1, UBA6, ARHGEF10, COPA, EYA1, DGKD, RNF150, IFIT2, PRKRIP1, HERC3, ESYT2, PRELID2, YEATS2, RLIM, SRP54, ARHGAP22, MYOF, SLC6A6, NUP58, CCNG2, GPCPD1, STAT3,
SLC2A1, CD47, ANKRD36, NPC1, PPP1R15A, ZNF841, MIMS1, PFKFB4, HSP90B1, DEPP1, LIMCH1, HOOK2, INSIG2, HIVEP2, BNIP3L, CCNL1, RNF24, RNMT, CHD1L, NEDD4, TBC1D23, AGPAT5, MYO1B, DTNA, RBPJ,
AFF1, TMF1, PRKAG2, MCTP2, ZNF292, ATM, AKAP12, PDK3, SMAD3, MAGI2, AP3B1, SEC24A, NGLY1, PPFIBP1, BRD2, GPRC5A, DENND4C, JUN, PHC3, PPME1, GNG2, CD109, TBCK, STK32A, NCOR2

Decreased expression (100):
- TMSB10 (thymosin beta 10)
- GAPDH (glyceraldehyde-3-phosphate dehydrogenase)
- FTL (ferritin light chain)
- HSPA5 (heat shock protein family A (Hsp70) member 5)
- CXCL8 (C-X-C motif chemokine ligand 8)
- VIM (vimentin)
- MT2A (metallothionein 2A)
- EXT1 (exostosin glycosyltransferase 1)
- PTMA (prothymosin alpha)
- CD44 (CD44 molecule (IN blood group))
- HLA-B (major histocompatibility complex, class I, B)
- RPS6 (ribosomal protein S6)
- TPM4 (tropomyosin 4)
- SEMA3A (semaphorin 3A)
- TPT1 (tumor protein, translationally-controlled 1)
- SLC7A11 (solute carrier family 7 member 11)
- B2M (beta-2-microglobulin)
- RPS8 (ribosomal protein S8)
- TGFBI (transforming growth factor beta induced)
- DST (dystonin)
- NALF1 (NALCN channel auxiliary factor 1)
- RPLP1 (ribosomal protein lateral stalk subunit P1)
- RPS19 (ribosomal protein S19)
- PTCHD4 (patched domain containing 4)
- ZFAND3 (zinc finger AN1-type containing 3)
- RPL35A (ribosomal protein L35a)
- GLIS3 (GLIS family zinc finger 3)
- STK17A (serine/threonine kinase 17a)
- SEMA5A (semaphorin 5A)
- RPL23 (ribosomal protein L23)
- TPI1 (triosephosphate isomerase 1)
- TAX1BP1 (Tax1 binding protein 1)
- ZBTB20 (zinc finger and BTB domain containing 20)
- MAP1B (microtubule associated protein 1B)
- RPL28 (ribosomal protein L28)
- ACTG1 (actin gamma 1)
- SBF2 (SET binding factor 2)
- POTEF (POTE ankyrin domain family member F)
- GNB1 (G protein subunit beta 1)
- NUCKS1 (nuclear casein kinase and cyclin dependent kinase substrate 1)
- RPLP2 (ribosomal protein lateral stalk subunit P2)
- AHNAK (AHNAK nucleoprotein)
- RPL34 (ribosomal protein L34)
- DCBLD2 (discoidin, CUB and LCCL domain containing 2)
- RPS3 (ribosomal protein S3)
- NAV3 (neuron navigator 3)
- HNRNPA2B1 (heterogeneous nuclear ribonucleoprotein A2/B1)
- PGK1 (phosphoglycerate kinase 1)
- PTPRG (protein tyrosine phosphatase receptor type G)
- ENO1 (enolase 1)
- RPS24 (ribosomal protein S24)
- ATXN1 (ataxin 1)
- RPL37A (ribosomal protein L37a)
- MAP4K4 (mitogen-activated protein kinase kinase kinase kinase 4)
- TNNC1 (troponin C1, slow skeletal and cardiac type)
- MT1X (metallothionein 1X)
- NIPBL (NIPBL cohesin loading factor)
- GNAS (GNAS complex locus)
- S100A6 (S100 calcium binding protein A6)
- S100A10 (S100 calcium binding protein A10)
- NAP1L1 (nucleosome assembly protein 1 like 1)
- CALM1 (calmodulin 1)
- CREB5 (cAMP responsive element binding protein 5)
- RPS13 (ribosomal protein S13)
- YWHAZ (tyrosine 3-monooxygenase/tryptophan 5-monooxygenase activation protein zeta)
- LPP (LIM domain containing preferred translocation partner in lipoma)
- RBMS1 (RNA binding motif single stranded interacting protein 1)
- CDK6 (cyclin dependent kinase 6)
- TIMP1 (TIMP metallopeptidase inhibitor 1)
- ERC1 (ELKS/RAB6-interacting/CAST family member 1)
- TAS2R14 (taste 2 receptor member 14)
- RPL27A (ribosomal protein L27a)
- RNF216 (ring finger protein 216)
- STC1 (stanniocalcin 1)
- INHBA (inhibin subunit beta A)
- RPL11 (ribosomal protein L11)
- CTNNA1 (catenin alpha 1)
- VCL (vinculin)
- CBX3 (chromobox 3)
- RTN4 (reticulon 4)
- HIPK2 (homeodomain interacting protein kinase 2)
- TMSB4X (thymosin beta 4 X-linked)
- ATRX (ATRX chromatin remodeler)
- ANKRD11 (ankyrin repeat domain 11)
- GARS1 (glycyl-tRNA synthetase 1)
- TFPI (tissue factor pathway inhibitor)
- S100A9 (S100 calcium binding protein A9)
- EIF4G3 (eukaryotic translation initiation factor 4 gamma 3)
- ARPC2 (actin related protein 2/3 complex subunit 2)
- RPS11 (ribosomal protein S11)
- IGFBP5 (insulin like growth factor binding protein 5)
- LRRFIP1 (LRR binding FLII interacting protein 1)
- PKM (pyruvate kinase M1/2)
- RPL9 (ribosomal protein L9)
- LGALS1 (galectin 1)
- RPL31 (ribosomal protein L31)
- SOX5 (SRY-box transcription factor 5)
- CLMP (CXADR like cell adhesion molecule)
- RPL37 (ribosomal protein L37)
- CAP1 (cyclase associated actin cytoskeleton regulatory protein 1)
